PNPT1
Homo sapiens, Harmonizome dataset LINCS L1000 CMAP CRISPR Knockout Consensus Signatures

polyribonucleotide nucleotidyltransferase 1. The protein encoded by this gene belongs to the evolutionary conserved polynucleotide phosphorylase family comprised of phosphate dependent 3'-to-5' exoribonucleases implicated in RNA processing and degradation. This enzyme is predominantly localized in the mitochondrial intermembrane space and is involved in import of RNA to mitochondria. Mutations in this gene have been associated with combined oxidative phosphorylation deficiency-13 and autosomal recessive nonsyndromic deafness-70. Related pseudogenes are found on chromosomes 3 and 7. [provided by RefSeq, Dec 2012] (NCBI Entrez Gene Database, 87178)

Link: https://ncbi.nlm.nih.gov/gene/87178
Set type: gene perturbation
Association: gene-gene associations by differential expression of gene A following perturbation of gene B
Measurement: gene expression by L1000 assay

Increased expression (250):
LIMCH1 NEFH L1CAM MEIS1 SRGN CLU LGALS1 ARHGAP29 TM4SF1 IFI27 XIC LYPD1 DEGS1 TFPI2 GNAS AQP3 ISG15 MCAM ALCAM MGLL KIF2C TCTA PLAT TGM2 FOLR1
SMC1A RB1 AMIGO2 IFIT1 IFI44L A2M FN1 KRT18 CDH2 PEG10 PCNA MX1 RGS5 RGS1 ZKSCAN1 SEPTIN10 LDOC1 TM9SF3 LGALS3BP KLK11 KCNK3 LY6E MUC16 TSC22D1 FLNA
TGFBI GNG11 SEMA5A SLC7A11 AGRN GSDME CYP4B1 ATF3 SPRED2 AMOTL2 EFR3A KYNU S100A11 PLXNB2 ZMAT3 MLLT11 ACSL1 OXTR CFB PLK2 ATP8B1 CHAC1 CD74 NKX3-1 CHGB
FRMD4B QPCT NIBAN1 IFI6 BEX4 BCAT2 HMG20B ITPRID2 HEY1 TUBA4A SRC BST2 SFXN3 ADAMTS1 PPP1R3C UCP2 PHLDA1 LAMB1 DNAJC12 COL9A3 PPP1R15A TBC1D8 CAPG BHLHE41 RELN
REEP1 SCARA3 GPR137B FOSB PTPN13 MAL PRUNE2 TSPAN12 RTN2 DYNLL1 SLC39A4 GUSBP3 GRINA ITGA3 EPB41L1 TGFB1 CDH6 GATA2 CENPB JCHAIN LAMP3 RRBP1 PMP22 TIMP1 STAT1
CHD9 AHR REPIN1 NRIP3 NVL PODXL TGFB1I1 PCK2 FOXF1 PPP2R3A HOXB2 GABRE CDKN2A IFRD1 TRIM29 NPR1 ENG ARMCX2 BRD4 HERC6 ZFP36L1 SPOCK1 ALDH1A2 IFI44 SPRY4
DNAJB2 OAS1 CITED2 HSPA1A DAAM1 TRIB2 DEFB1 ABCG1 SEMA3C TRIB1 PIP EPHA2 SMAD7 TMEM255A CXCL1 NGFR ZFHX3 INSM1 TLE2 CYP1A1 OSBPL9 NID2 LMO2 TPM4 SLCO2A1
ARMCX3 SNAP25 RUNX3 DCT ACP5 EFNB2 KIF3B PKD2 IER5 KLHL9 TNFSF10 VIM SLC48A1 NDRG4 VWF SCRIB STAG2 SQLE ORAI3 ITM2A PRRG1 TPCN1 MEIS2 TUBB2B NPAS2
TLN1 PLCL1 NR4A3 SMTN FLRT3 RAD21 MYH9 MID1 OAS3 LBH RPRD2 CXADR NBEA DUSP10 GNA11 OLFML2A AKAP8L NELL1 EPB41L3 NPY SLC52A2 NR4A2 RPS27L FXYD2 COG7
RAI2 PLCB4 MSLN DUSP5 BAMBI UCHL1 GDF15 ARG2 CLIP2 TBC1D4 ACTN4 BBX SOWAHC ASAP2 CHST1 FAM50A SLC23A2 LAMA5 RCBTB2 OLR1 MBNL2 GRIA2 PERP HIP1 CAVIN1

Decreased expression (250):
CA2, CHP1, HPGD, PAK1, POSTN, GLUL, SERPINA3, MYBPC1, F2RL1, AKR1B10, PI3, ASPN, TFF3, CTSK, TFF1, DNAJA3, SELENOP, MARCHF3, SERPINF1, IMPA2, CSRP3, NUSAP1, CTSE, F13A1, TLCD3A,
LGALS4, ARL14, F5, COL5A2, HSD17B2, SPRR1B, MAN1A1, ADAM28, AEBP1, SIAH2, S100A9, S100A7, SPINK1, CA12, MEF2C, MFAP2, PITX3, GBP2, FABP7, TM4SF4, SERPINB4, CXCL12, ADH1C, IL32, DSG3,
EFEMP1, LMO3, RAD23B, SPINK4, SYNE3, PTPRZ1, RAB25, P2RY14, FXYD3, MS4A1, ATG5, GABRP, SFRP4, HAL, TMEM50B, TFDP1, IL17RB, SLC16A1, VAMP5, DCK, TCL1A, UGT2B15, VNN1, POU4F1, ANXA6,
MYB, RESF1, SCAMP1, GJA1, PRTN3, GFPT2, MICAL2, SLC1A1, EHHADH, ANXA10, TNNT1, AKR1C3, VCAN, CANX, S100A8, GOLM1, DYNLT1, FAM169A, NHERF1, EGLN1, IRAK3, STOM, SERPINB9, SLC39A14, HIPK3,
CEL, ISG20, SMAGP, SLC15A2, JAK2, BAALC, LRIG1, CEP43, RELB, IL27RA, TMT1A, ITPR1, BMP2, POLR3K, GAS7, FZD5, CIAO3, RPS4Y1, ORM1, SERF2, PDPN, TRH, SERPINA1, ZNF165, FMO5,
ATP8B4, MUC4, HMOX2, ECI2, OAZ2, KRT6A, MT1E, GPM6B, ARHGEF6, OIP5, LEFTY1, CILP, TRAF3IP2, ADH5, FOXG1, PSMC3, DRC9, CDC42, PLPBP, CYP4F3, IQGAP2, CYP2C18, RAB27A, TMC5, CHPT1,
RCN2, NRN1, TFF2, LTBP1, EIF1AY, PSME1, PDIA3, CARD8, PLCL2, TMEM45A, MMP12, CDCA4, GDE1, PTBP3, MTCL1, CENPX, DAPK1, INSR, UGP2, GCNT3, ANKRD10, CDO1, PFDN5, SERPINB3, SPRR1A,
C4BPB, IKZF1, BAG2, UGT2B17, CD52, RUNX1, SET, SLC38A1, DNTT, ELOVL5, TPBG, L1TD1, FBN1, MIR22HG, RIPOR2, PXDN, DLAT, DCXR, CLDND1, PTPRN2, SI, SPINK5, AHNAK, FERMT1, ZNF107,
PRDX2, CLEC2B, HLA-DOB, CD1D, CLDN7, XPO7, CCK, DACT1, FKBP5, GKN1, FCGRT, CLCA1, ELP5, ZFP36L2, GPR88, PCSK5, COL10A1, TSPAN5, MRS2, PDCD2, CA9, AREG, SLC2A5, PTPN2, LRRC15,
CHI3L1, PLA2G10, TLR4, S100A14, TPD52L1, BLNK, TM4SF5, CKS2, PGD, OLFML2B, UBE2E3, RAB4A, RASGRP1, PCSK6, ERLIN2, ECM2, CEACAM6, PID1, GSTA1, FLI1, COL11A1, ESRP1, TLR1, VPREB3, U2AF1
